CRCGN010_HEPG2_24H:K08
Homo sapiens, Harmonizome dataset Carcinogenome Chemical Perturbation Carcinogenicity Signatures

vorinostat 10.01 um perturbation at 24 h in HEPG2 (Carcinogenome)

Set type: small molecule perturbation
Association: gene-small molecule perturbation associations by differential expression of gene following small molecule perturbation
Measurement: gene expression by L1000 assay

Increased expression (1000):
LGMN, FOXO4, MCOLN1, DNM1, STX1A, ALDOC, H2BC21, PTPN1, PLA2G15, PIK3R4, DFFA, TBC1D10C, ZFP36, ZDHHC6, ST3GAL5, ALAS1, H2BC12, HSPA1A, CCND3, POLD4, BCL7B, STIMATE, TAC4, ABCF3, CARMIL1,
LSR, CEBPZ, GNAI2, HMG20B, BPHL, ADRB2, TIMP2, CDPF1, ARFIP2, AMDHD2, TBPL1, UBE2L6, GET1, TCEA2, MAP7, TMEM50A, NIT1, TMCO1, CORO1A, MNAT1, EGR1, SLC2A6, NR1H2, STXBP1, TERF2IP,
HMOX1, MALT1, LRPAP1, GFOD1, CNPY4, DNAJB2, RSU1, NUCB2, HAT1, RMC1, CCDC92, FCHO1, PAF1, TNFSF9, IGFBP3, MKNK1, PDE6D, SLC25A4, SETD3, DNAJB1, ATG2A, PPARD, RAB11FIP1, RND1, TIPARP,
H2AC6, TESK1, UNC93B1, GOLGA7, PIK3R3, LSM1, INTS3, SLC25A44, ABCC5, PPP1R13B, CSRNP2, AARS1, RPS6KB2, CBR1, ELAVL3, H2BC5, MLLT11, HSPA1B, H1-2, SKIC2, SQSTM1, BAMBI, CASP9, COG2, ZNF205,
RBKS, ZNF646, GPN3, YPEL5, ID2, BORCS6, STUB1, UBE3C, ABHD4, H2BC4, DUSP6, CALM3, GPR137B, RBBP5, TRAFD1, CCDC28A, DHDDS, KCTD5, TUFT1, KDM3A, BBC3, COG7, PLCH2, ZDHHC11B, USP20,
BNIP3L, BAD, DHX29, KIF5C, PBXIP1, CGRRF1, FBXL12, RUBCN, STAT1, CIAO3, ANO10, RPS6KA1, DHX16, SPSB3, TRAPPC6A, PRUNE1, WDR47, PHF1, TXNL4B, GPR162, CTR9, STAT3, POLG2, GCDH, DYNC2I1,
ZBTB48, TCFL5, H2BC9, TTLL3, TCF15, ROGDI, GOLGB1, CCL3L3, CYP11B2, ATP6V1D, KCTD17, AMN, SLC8B1, HDAC7, FGD6, IQCC, GTF2A2, CYCS, SNAPC2, YJU2B, APBB1, FRS2, NFS1, BUD31, ARL3,
ASB6, DOHH, ACTR6, SMARCD2, SCYL3, NUP133, SETD1A, RTN2, SDK2, VAMP7, CYTH1, ENPP4, TREM1, CLEC16A, RRAGC, CNNM4, CREG1, SNAP29, LIN37, PHKG2, PRR15L, MTCH1, TRAPPC14, DZANK1, ARAP1,
MSH5, GNA12, ROM1, HINFP, NOTCH1, TOP6BL, RASA4, MAST3, TSC22D4, CDK7, CTBP2, WHR1, SDF2, SLC46A3, TLE6, PDCD6, SUPT5H, FABP3, POP5, TP53BP1, STX7, SLC12A9, INTS5, ZCCHC14, TPPP,
WDR44, H2AC7, DTX2, SPEG, CHMP1A, SIX1, STXBP2, ATP6V1E1, HSD17B14, PARD6A, SEMA6C, FAM117A, SYP, OCEL1, BBS4, LCN2, HECTD3, PAIP2B, NME7, AAMDC, PCSK1N, AKAP8L, FAM131A, ABHD6, UBL5,
HPS5, THEMIS2, TNRC6B, NFKBIE, APBB3, TMEM184B, RPP38, ARHGEF18, MADD, PPP1R16B, TPST2, REL, RBM6, ZNF79, TARS2, SIN3B, PICK1, TEX2, GIPC1, AP1B1, CHMP7, CYP2A13, TOMM40, TTC1, MKLN1,
ADGRD2, TUBA4A, EPN2, ATP10D, SAFB2, NPL, HPSE, GRN, PLCB3, ORMDL2, KIAA0319, IQCE, KIF3A, PTP4A3, ADGRL1, HPCAL4, MAP1S, IQGAP1, PEX3, PAOX, ARHGAP25, OSTF1, CSK, RTF2, CALM1,
ZKSCAN5, SMARCD3, PXMP4, PSMD2, SHARPIN, EBNA1BP2, SMIM29, PMS2, SIRT2, NPC1, LRCH4, RAB21, PARP6, RAB3A, AP5Z1, HSD17B10, GNAI1, PRKCD, UFD1, SH3BP5, SCPEP1, RAB29, EXOC2, PPFIA3, VPS8,
MYLIP, VAMP4, P4HTM, IFI6, AKR7A2, SENP2, CCDC71, ZMIZ2, ARID5A, PEPD, SHOC2, ATOSB, HABP4, WDR19, RNF13, ABCA7, GADD45B, UEVLD, UNC13A, TUSC2, H2AC25, CD9, EZR, NECAP2, FBXO2,
H2AC19, NFKBIL1, UPF2, MAGEB2, ATP6V0B, MARCHF2, SIGIRR, SSR3, FIG4, DKKL1, CYTH3, USB1, FAM174B, LDHC, TRIM62, KDM5A, IGFALS, GPATCH1, PWWP3A, ARVCF, MACF1, ACTR5, FASTKD5, TMEM59L, TPST1,
DMAP1, ZNF184, PRPF18, IFT88, CYP17A1, ATP6V1H, SH3BP1, GABARAPL2, SAP25, TNFRSF13B, RGPD1, OTUD3, FBRS, RABGEF1, TDRD7, MMP24OS, IFT20, RCE1, OPLAH, ABHD11, GM2A, ITM2C, MAPK8IP3, PLPPR2, MTMR14,
FUCA1, TNFSF12, NHERF1, TPMT, ETV6, BAZ1B, ABCG1, PLK3, ADIPOR1, GDI1, DYRK3, FKBPL, ARMCX5-GPRASP2, MLF2, CALHM2, ACOT8, GNS, MRNIP, CDK2AP2, SPINT2, NRBF2, TEX14, GNB5, ACOT13, LZTS3,
MAP9, ZFC3H1, SLC2A5, PIM2, DCAF6, ESS2, OPTN, NOSIP, CCNA1, CIC, UNC119, UBTD1, IRF7, CDK5RAP1, EML1, CAP1, ARHGAP8, HTRA1, MVP, ARHGAP4, SAP30L, ZNF394, PCMT1, KCTD13, TUBG2,
ZFTRAF1, RUSC2, BBS10, IFT57, TSPYL2, GIT1, GSTP1, IFT27, RIDA, GET3, SPATS2, SPI1, DOK7, APH1B, GRWD1, DCAF10, CLBA1, RAP1B, GCC2, ACAD10, RPS6KA2, TBXA2R, SIK2, UBN1, RASGRP2,
CATSPER2, SERPINI1, ATP6V0D1, YIPF1, IPPK, MAPK8IP2, BCAS4, CBX4, KIFBP, FAM3A, CRIPT, PIGQ, CYP46A1, SOX15, DPF1, GMCL1, POLM, TEAD3, TMEM127, DIPK1A, IZUMO4, GLCE, UNC45A, PDCD1, LMBR1L,
ATP13A2, RNF25, CDKN2D, ELMO3, PPP2R5B, DCTN3, TAF1C, TTLL7, MLEC, CDK9, ZNRD2, NEK7, SYT12, SLC10A3, LIG4, CEBPE, MTMR6, SNIP1, RIC8A, FURIN, MAPRE3, BACE2, MORN1, ARL4C, PCYOX1L,
BPGM, ADRA2C, TSNAX, LDHB, GBA1, TNFSF10, KHDC4, CITED2, LAIR1, EID1, INPP5K, RING1, ALX3, SMIM7, DHX40, AKTIP, ASMTL, PHF20L1, PFKM, MAN2B1, RPA3, TOR1B, SMIM44, SIPA1, OSGEPL1,
ATP6V0E1, TEFM, SLC38A12, ALKBH4, SPATA2L, OSER1, CATSPERH, NDUFV1, PIP5K1C, TRADD, NTRK1, CDKN1C, SNTA1, MLF1, CAMLG, WIPI2, CSNK1G1, AHDC1, LIMA1, SGMS1, SLC35A3, SMPD1, KATNB1, LZTR1, PRR13,
UBE2W, NXPH4, GALNT6, CD81, FBLN2, GTF2F1, BMPR2, CIRSR, RAB11FIP5, CELF3, PRR14, BBOX1, FUT7, WIPI1, ING1, INTS8, RNF170, UBXN1, ARF3, LDB2, SBDS, ACP5, MYO9A, CYB561, APPBP2,
NPR1, LSG1, CHMP5, OSTM1, NOL3, CFB, KATNIP, RHOT2, FKBP6, MN1, EDC4, CLPTM1, ASTE1, FUZ, PALM, MAF, DYNLT3, UBE4A, ANKRD12, ZNF696, UCHL1, CHCHD7, PMP22, ZNF195, ICAM5,
DDX27, CLDN3, ACOT7, MYL10, TIGAR, ICAM1, AP3M2, PSMB8, NCAN, ADA, NPIPB6, GABARAPL1, ZMAT3, MYT1, ZDHHC13, MAGEH1, RALGAPB, TESK2, CYP21A2, PPP2R2D, HLA-E, FOXC1, MUC3B, ZNF444, RAB4A,
SERINC3, ATXN2, CLTB, UAP1L1, DRC9, CCSER2, TRMT1L, UBE2Q1, TBC1D15, FERRY3, MARK4, IL17RA, IGF1R, SRPK2, LMAN2L, NAB2, NME5, GCA, UCN, PITPNM1, WASHC5, TSHZ2, EFNA3, MFAP4, PCNA,
ZSCAN16, SFXN3, GNL1, CDR2L, NFKB2, WHRN, CARD10, TRIM11, PCDH1, NCOA3, CHUK, AGER, CDH22, TWF2, MVD, KLHL24, WFS1, DAPK3, KLHL26, TYW2, TM7SF2, AMPD2, SPTLC2, HLA-B, FAM53C,
ABCA3, FAM110D, MON1B, SH2B1, NPHS1, KIAA0040, BTG2, PSMD13, SPATA2, DRC11, CHST8, GALNS, GAL3ST4, ACKR3, ZNF302, PAFAH1B3, C6orf89, ATP6V0C, MAPK9, ATP1B2, MEF2D, CSPP1, DAG1, VPS9D1, ZNF224,
KL, DYNC2LI1, LSM14B, AKAP8, CPT2, H2AC11, EFCAB14, RPS6KC1, RAB6B, HLA-A, HLA-C, SUGP1, ATP6V1B1, PIK3R2, GNA15, IFI27, PFKFB3, FBXL15, RB1CC1, ZNF34, NLRP2B, FXR2, CPSF4, NDUFB3, WWC1,
H2AC4, LINC02762, ASCL1, IFT140, ZHX3, ISG20L2, UBE2S, TMEM50B, YTHDF1, ULBP2, STX5, MMUT, PCYOX1, SPATA7, LAMC3, MBOAT7, TTC33, PI4K2A, ATP6V1C1, ATG101, TUT1, KHDC1L, DHX58, EXOC3, CLCN7,
RUNDC3A, ZSWIM8, TP53TG5, NCAPD2, ARHGAP32, TSPAN3, GOLGA2, ZNF23, ERCC2, PDSS2, AGAP4, HSPA2, TRIM68, HAO2, ZBTB22, TFCP2, COX6A1, KCTD2, HEXIM1, CACNA2D2, KIF2C, MACO1, NDNF, SERPINE1, SMYD3,
DNAJB4, DUX4, KLF7, RHOG, ICE1, TFE3, ZNG1A, PRSS21, IP6K1, PTAFR, TSPYL4, C3AR1, UBXN7, ASAP3, BCAT2, ZNF324, GJA1, SLC17A7, SDHB, MED13L, PARG, SCGB1D1, OGA, ELL, TSPYL5,
PPP1R10, RNF216, ELOB, KIF16B, CDK5R2, PNKP, COG4, ABCB9, CFAP20, ZBED8, CCDC25, L2HGDH, LMF1, SERTAD3, PIAS3, CGB8, CACTIN, YY1AP1, CALCOCO2, DSTN, FBXO46, TAF1, RASA4B, CHERP, FYN,
MARK2, B4GALT7, AASS, CORO7-PAM16, ZSCAN26, IPO13, GPR20, POLR2J3, HCFC2, MAPKAPK2, AVPI1, SPAG8, RNMT, DSE, BRF2, CORO1B, KATNA1, TSR3, BAZ2A, SLC50A1, HS3ST2, CCL24, MXI1, CETN2, KIF3C,
POMZP3, RAB8B, ACAP1, IDH3A, NELFE, MUC13, SLC22A6, IFT38, ERCC6, WDR37, MICA, DMXL1, GAS6, PDCL, HMX1, OSGIN1, SAXO6, NDRG4, THRAP3, KIAA1614, SNPH, NACAD, A4GALT, TRPM4, TRIM38,
CYB5R5, POLGARF, PPM1D, MAPT, DLGAP4, TRAP1, MTERF3, PLXDC2, DBNDD2, HOOK1, RNF167, ANKRD46, VPS4A, EGFL7, FTSJ3, MBD1, ATF6, METTL25B, ZNF506, ZNF260, JUP, H2AJ, SLC22A17, FABP2, EGLN2,
RAD17, GRB2, VAV1, NUDT9, ADRA2B, EIF4A3, SLC4A1AP, FBXL6, ADAM9, OSBPL2, ERI3, PDZD2, CCL4, PGAP6, SETX, TKTL1, ARHGAP33, PGPEP1, RNF114, HECA, FXYD7, TRIT1, NEK11, GNG7, CLSTN3,
IRF9, CTDP1, GSTT2B, NDRG1, MAP3K14, BAX, ZNF35, CPNE7, CDC25B, KLHDC10, PAFAH1B2, SUOX, SEC61A2, HUNK, MAP4K2, CDS2, RIPK1, HIF1AN, GSDMB, FAM107A, SKAP2, HIBCH, FFAR3, GPSM3, LPAR2,
LCMT1, FER, ARHGEF3, UCP2, ADAMTSL2, SF3B5, HDAC5, ORAI3, ZNF212, ZNF107, RECQL4, UBE2H, KRT3, CTIF, CEP290, PLEKHO2, IFIT1, FOLR3, PPP2R5A, PI4KA, ABHD8, POLR1A, PNPLA2, FAM50A, TRAF6

Decreased expression (853):
DHRS7 SLC5A6 KEAP1 HMGA2 ETFB PLEKHJ1 PGM1 MYC RRAGA RPIA CRYZ PLOD3 PCBD1 PSMG1 DSG2 CCDC86 NFKBIA CNDP2 FOSL1 TIMM9 LSM6 ADI1 CD320 TRIB3 SLC25A13
B4GAT1 GLOD4 PCCB SUV39H1 CDKN1B DCTD HEATR1 CCNA2 TSPAN4 SCCPDH CDK4 PLK1 ECH1 POLE2 UBE2C STAP2 ISOC1 SQOR PCK2 NNT IGF2BP2 PROS1 FBXO7 TMEM109 ITIH2
RAP1GAP ITGB5 TCERG1 TLE1 TMEM97 SOAT2 TNFRSF21 ASGR2 GTPBP8 MRPS16 LOC124907782 ENOPH1 AHSG AMBP TLCD3A SPAG7 APOA2 SYPL1 MICALL1 LPGAT1 CHEK1 ST6GALNAC2 IGFBP1 APOH TPM1
TSPAN6 VDAC1 PHF2 MYLK BDH1 PSMB10 LRRC41 PPP2R3C PDLIM1 DECR1 SACM1L NUP85 ERBB2 ORM2 PGAM4 PYCR1 APOB ACOT2 PAICS SERPIND1 FXN GBE1 FAIM CDK6 NETO2
NFE2L2 ANXA7 LAP3 ASGR1 SENP6 RBM15B MAPK13 ERBB3 C5 UGDH CRTAP YME1L1 KANK1 SLC7A5 TCTN1 CCNB2 SPRY2 SERPINC1 ASPSCR1 SLC35F2 ANKRD44 A1CF DCK POLR2I HIF1A
TATDN2 FOXM1 MELK SCRN1 SRMS NSMAF PYGL IARS2 CPB2 NRIP1 GAS2 ZNF274 NID1 SMAD3 INPP1 MAP4K4 MRPL12 IPO5 RFNG IL4R MRPS2 USP22 FHL2 PSMA3 CPNE2
MBNL3 BNIP3 SEC23A CDK1 FBF1 TOP2A SRC SERPINA7 GAR1 XPO7 HADH PPARG MAPK1IP1L PACSIN3 UBE2E3 ATIC ACOD1 CTDNEP1 SPAG4 TP53 GTPBP6 OXA1L MBL2 RBFA IFRD2
KIF15 CNPY3 ADORA2B TEAD4 QTRT1 ANP32B HSPD1 TFDP1 GOLT1B GNPDA1 MRPL3 NCK2 TOR1A URB2 HNRNPA3 PUF60 MGST2 UFC1 ABCE1 SSUH2 TMED5 ALDH18A1 CA5A APOA1 ALDH5A1
APOC3 NUP88 S100A13 PFAS ALCAM BTN1A1 NES F5 HLF PSAT1 MATN3 MAP3K4 MANEA OGFOD3 GALE MBNL1 SNRPA TF RBP4 NR2F6 SLC30A10 NUP54 HMGB2 TIMM13 OTUD4
COL18A1 ANKRD10 LMNB1 AURKB NEK3 PTPN3 SERPINA1 FBXO5 EXOSC8 PMF1-BGLAP DEPDC1 TIMCC ZBED1 IDE NLRX1 INHBE CHD1L AURKA FST LRRC61 ITGAE HPD NCSTN TGFBR2 ALG5
SHMT2 RRS1 PEG3 MEX3C ZMYND11 ORM1 GDF15 BUB1B CCT7 P4HA2 CYP7B1 PRMT1 MIA DLGAP5 ATXN10 UGT2B10 EMP3 RXRG FGFR4 TTR MRPL23 MGMT HJURP CARS2 MRPL19
TM9SF3 SGSH FAT1 NID2 DAZAP1 SLC20A1 ADGRE5 VTN TTF2 SAA4 CHPT1 SPC25 NLE1 ATF5 KIF18B FOXA2 FIS1 EPS8L3 SUMO4 WDR77 HNRNPD LYZ HDAC2 S100B MRPL24
HEBP1 RELN CASC3 TRIM10 WEE1 S100A9 SLC7A1 ADGRA3 KIF4A DNPH1 SPTA1 VRK2 RPS6KA3 NSD2 UTP20 COL6A2 CCL15 GTSE1 MAPK6 KCNK12 IARS1 CD1D CCND1 LRP12 NENF
POLR3D GNG5 QPRT FCN1 SKA1 STK25 MPDU1 APOBEC3A_B WDR12 MYL4 MYO19 GCHFR C8A CDC25A ATP7B MTHFD1 NOP14 DERA ABCG5 PRDM13 HNRNPA2B1 KCTD15 TIMELESS TNFRSF4 HRC
GLRX TM4SF5 SOX5 CDCA3 B4GALT6 ADH1C SNX17 ASB9 CDH19 PFKFB1 MYL1 SERPINF1 ZFP69B MAPKAPK5 FAM216A PHC2 ENOSF1 ZFY PFKL IBTK OR10C1 MAD2L1 MZT2B ZWINT NIPSNAP1
MMP8 MTR MSRA MRPS7 CHURC1-FNTB VAV3 TNIP1 PLP1 SMC4 ADH6 LOC124907012 RRP12 IRAK1 PDIA5 NT5DC2 ADAMTS3 PLK4 SLC25A15 CLDN1 XIAP PECR CD58 PPP1R8 EEF1AKMT3 ITIH3
ANK1 CTSL AGMAT PSMC3 ZZZ3 FOXE1 LRIG3 HMMR COA3 SLC2A2 ASCC3 PRPSAP1 FGA HMBS MLPH BIRC5 RNF144A PTER SERPINF2 CAMK2N1 PIH1D1 PHKA1 RFX7 CYP7A1 TRMT11
PXMP2 PPIC SCUBE2 CYP1A2 CCNJ CENPA ASPM ADTRP SGCG ACSS3 GSTO1 TPGS2 POLE NEIL3 FANCC NME1 CLPX AIMP1 CCR8 ADSS2 APOM CST3 HBZ DTYMK ZIM2
TLR4 TUBGCP3 ANAPC1 NPC1L1 LYRM1 CPED1 SRSF4 RPL10L PHF11 DUSP3 ABL1 CCDC177 FASTKD2 SYNGAP1 RCL1 KIF11 PUM1 HNRNPM NCOR1 HAS2 TAL1 FLOT2 NUP62 TSHR CX3CL1
GPC3 IFNGR2 ATP5MC1 UGT2B28 LAMC1 HOXB9 USP11 CLN6 DENND4A MFHAS1 TCHH GNG4 CEP170 PRKAB2 SUCLG2 RIOX2 KYAT3 MAP4K5 DHX15 CDK5R1 MAGEL2 USP13 YTHDF2 MAT1A TRAF1
RAB11FIP2 SEMA3B MZT2A CNIH1 GYPB PDLIM4 CMAS FOXRED2 SORD CEBPA PHGDH SIAH2 TXNDC5 CENPX CNPY2 KLF3 GATA4 OIP5 NDST3 CAPN15 HGD TMEM123 MXRA8 UBA2 METTL16
PIMREG EI24 HMGCR VGLL4 CASD1 MYDGF CAPNS1 NFKB1 SLC6A9 AIMP2 CYP2C9 HMGB1 SELENOP COL2A1 CCL19 AP1S2 KCNC1 STOML2 SHCBP1 DMAC2L ENTPD6 STEAP1 RDX TRIP12 SLC43A1
LSM7 HNRNPAB KLF1 STAT5A SLC2A1 YBX3 CDC27 AKR1D1 LGR5 BYSL LARS2 TTC19 GABRP TMA16 THBS4 SPRY4 WDR43 DCT SVIL EDA2R MYD88 LMAN1 SULT2A1 GPHN ITFG1
GJD3 CMPK1 GYPC RAD54L CDC73 SMYD5 IRS4 SRPX QTRT2 FGL1 HMGN2 RAN LOC100652777 USP3 ALX1 MTTP PSMC6 GPR63 PICALM SREK1 IHH RCN1 PUM2 SLC16A1 ARL14
PCIF1 MDN1 MYO5C RUNX2 DCBLD2 UGGT1 DLK1 POLK DKK1 PLOD2 ANXA10 ALDH1A1 PLIN2 LOC102724594 GSTT1 SNTB1 SERPINA3 BMX F9 PSMB6 HNRNPCL1 POLR1G NR0B2 NIPAL2 ONECUT2
PUM3 TTLL4 SCAF8 RBL1 PON2 DEAF1 ZNF586 CYP3A4 UGT2A3 CFHR3 UBE2E1 RBM7 HNMT TRPC3 PPP2R1A FZD6 APOBEC3C MTA1 ANKRD17 RPL3L ANG POLA2 ZKSCAN8 MAK16 GC
PHF10 FCGRT MYBBP1A DNAJC11 CD99 CHAD ITGB3 RIPPLY3 HPX TRIM58 HACD3 CNNM1 RYR3 PROSER1 CTSE COX10 CKAP4 EML4 ZNF324B MLH1 ACADM VPREB1 ATP10B YAP1 GALR3
SERPINA10 FGG CTNNA3 SMN2 CSF2 EXOSC5 TUBGCP5 LIN28A DUSP9 HHIPL2 COMMD10 UFL1 TM4SF1 ACTR10 HSD17B2 UGT2B4 ECPAS TET3 CCL16 MCM3 BMP2 ZBTB38 PTBP1 CNTLN ANKRD34C
KDM7A CTSO IRAK3 GPA33 LGALS8 GPR15 TTLL12 KIAA1549L SIRPG SLC43A3 TSEN2 RCHY1 PUS7 SDC2 LANCL2 SERPINA4 BMPR1B ABCB4 NUS1 ZNF232 OGT XDH PNO1 PES1 MED28
MPST ZW10 COL6A3 NDUFB4 XRCC5 APOC1 PKNOX2 MLH3 SMYD2 MAGOHB USP12 HNRNPDL IGFBP4 BMAL2 TARBP1 HTR1F IL18R1 SH3BP2 A2M ERLIN1 BTBD2 PALB2 CD48 XRCC3 GABRA6
C1QBP MADCAM1 TTPA TRIM66 SPHK1 TXNDC15 USP7 VIL1 DHX9 HKDC1 MLLT10 LONRF3 SNRNP40 CASP7 GFPT1 GJB4 CD36 PPP4R3A SLC25A6 TYMS VEGFA SLC1A5 XYLB GINS3 USP24
LIF PIP4K2B ENO3 GPX2 HPR EEF2KMT COLEC10 CSF2RB TPX2 FASN CCT6A UNC5C SLC7A11 POLR3E RIOX1 SMPX MTNR1A CERK PARP4 HS3ST3A1 PAX6 ITPA RNF208 DENND1A SEH1L
THG1L SMAGP SLC35G2 NAA50 MSANTD2 CD1B PHLPP2 SETMAR ADSL TNPO1 FAH UBXN8 CYREN CLEC10A IGSF1 BIRC2 ANGPTL7 MYL11 E2F8 SORBS3 CFI PLS1 PEF1 IMP4 DCPS
FAM169A NT5E SERPINA6 COL15A1 ACOT9 POLD1 TLX3 ZCCHC4 GABPB1 TP53I3 WNT3 SIX6 SLC2A10 ARHGEF10L PPIAL4H G6PC3 SEPTIN8 HOXA2 IL17B DARS1 ALDH3A1 CHRNB3 RWDD3 PDGFC TRMT5
SLC39A14 STAG2 CHRM5
